Gene list: LJP006 HME1 3H-AZD-7762-1.11
Species: Homo sapiens
Database: Enrichr library LINCS L1000 Chem Pert
Set type: genes differentially expressed after treatment with a drug or compound
Resource: https://clue.io/

Up-regulated or higher (69):
DCN, DCPH1, TMEM47, YPEL5, FBLN1, NEK2, KLF9, WASF1, PER1, MAN1A1, RGS1, QPRT, TMT1A, ID2, SKAP2, AURKA, CCNG1, TSC22D3, C6orf62, NDC80, LEPR, CDKN1B, CXCL12, ARHGEF6, CA12,
NDP, C7, PSRC1, HMMR, CYP1B1, BCKDHB, H2AZ2, CTH, BANK1, TPM2, NR2F1, CCNG2, EFEMP1, RFC2, RGS2, ARL6IP1, HOXA5, EGR1, PLK1, ATF3, OLFML2B, ERAP2, CDK14, PSAT1, TUBB6,
DPP4, NUSAP1, CLU, ADD3, KIF20A, DLGAP5, SLC6A8, EPHA3, RRM2, MOXD1, YKT6, SLC14A1, NFIL3, TSPAN13, REEP5, CDKN3, DDIT4, BCAT1, PTPN13

Down-regulated or lower (91):
- INHBB (inhibin subunit beta B)
- ATP1B1 (ATPase Na+/K+ transporting subunit beta 1)
- DLK1 (delta like non-canonical Notch ligand 1)
- GNAS (GNAS complex locus)
- FERMT1 (FERM domain containing kindlin 1)
- SERPINA1 (serpin family A member 1)
- ADGRF5 (adhesion G protein-coupled receptor F5)
- KLK10 (kallikrein related peptidase 10)
- ICAM1 (intercellular adhesion molecule 1)
- HHEX (hematopoietically expressed homeobox)
- VSNL1 (visinin like 1)
- MMP12 (matrix metallopeptidase 12)
- BCL11A (BCL11 transcription factor A)
- FNDC3B (fibronectin type III domain containing 3B)
- SPP1 (secreted phosphoprotein 1)
- CHST2 (carbohydrate sulfotransferase 2)
- KRT23 (keratin 23)
- CLTB (clathrin light chain B)
- IFNGR2 (interferon gamma receptor 2)
- CXCL1 (C-X-C motif chemokine ligand 1)
- CCND1 (cyclin D1)
- KLF4 (KLF transcription factor 4)
- CCNE2 (cyclin E2)
- RND3 (Rho family GTPase 3)
- HOMER2 (homer scaffold protein 2)
- ADO (2-aminoethanethiol dioxygenase)
- ELK3 (ETS transcription factor ELK3)
- NEDD4L (NEDD4 like E3 ubiquitin protein ligase)
- CDC25A (cell division cycle 25A)
- GPX2 (glutathione peroxidase 2)
- KLK5 (kallikrein related peptidase 5)
- IL6 (interleukin 6)
- STC1 (stanniocalcin 1)
- UGDH (UDP-glucose 6-dehydrogenase)
- CXCL10 (C-X-C motif chemokine ligand 10)
- NSG1 (neuronal vesicle trafficking associated 1)
- IGFBP7 (insulin like growth factor binding protein 7)
- PTGS2 (prostaglandin-endoperoxide synthase 2)
- STMN2 (stathmin 2)
- IGFBP3 (insulin like growth factor binding protein 3)
- CCL20 (C-C motif chemokine ligand 20)
- CD55 (CD55 molecule (Cromer blood group))
- INHBA (inhibin subunit beta A)
- CDCA4 (cell division cycle associated 4)
- PLAT (plasminogen activator, tissue type)
- TF (transferrin)
- G0S2 (G0/G1 switch 2)
- QPCT (glutaminyl-peptide cyclotransferase)
- FOSL1 (FOS like 1, AP-1 transcription factor subunit)
- CILP (cartilage intermediate layer protein)
- ETS1 (ETS proto-oncogene 1, transcription factor)
- UCHL3 (ubiquitin C-terminal hydrolase L3)
- OLFM4 (olfactomedin 4)
- SNAP25 (synaptosome associated protein 25)
- CLIC5 (CLIC family member 5)
- ACKR3 (atypical chemokine receptor 3)
- C2CD2 (C2 calcium dependent domain containing 2)
- RELB (RELB proto-oncogene, NF-kB subunit)
- PLAU (plasminogen activator, urokinase)
- IFI27 (interferon alpha inducible protein 27)
- PPIF (peptidylprolyl isomerase F)
- NEFL (neurofilament light chain)
- PRKCZ (protein kinase C zeta)
- RNF128 (ring finger protein 128)
- CAPN2 (calpain 2)
- NOTCH2 (notch receptor 2)
- SFN (stratifin)
- MYO1B (myosin IB)
- CXCL6 (C-X-C motif chemokine ligand 6)
- MX1 (MX dynamin like GTPase 1)
- CHIC2 (cysteine rich hydrophobic domain 2)
- SDC4 (syndecan 4)
- NRIP1 (nuclear receptor interacting protein 1)
- PHLDA2 (pleckstrin homology like domain family A member 2)
- ETS2 (ETS proto-oncogene 2, transcription factor)
- TGFA (transforming growth factor alpha)
- ADIRF (adipogenesis regulatory factor)
- CXCL14 (C-X-C motif chemokine ligand 14)
- WFDC2 (WAP four-disulfide core domain 2)
- KRT18 (keratin 18)
- ANXA3 (annexin A3)
- TM4SF1 (transmembrane 4 L six family member 1)
- JUN (Jun proto-oncogene, AP-1 transcription factor subunit)
- LDOC1 (LDOC1 regulator of NFKB signaling)
- COL9A3 (collagen type IX alpha 3 chain)
- PTPRN2 (protein tyrosine phosphatase receptor type N2)
- CCDC86 (coiled-coil domain containing 86)
- CXCL8 (C-X-C motif chemokine ligand 8)
- FABP4 (fatty acid binding protein 4)
- PDGFA (platelet derived growth factor subunit A)
- LAMC2 (laminin subunit gamma 2)
